Organism: Rattus norvegicus
Source: Enrichr library Drug Perturbations from GEO
Set type: genes differentially expressed after treatment with a drug or compound
Resource: http://www.ncbi.nlm.nih.gov/geo/

Up-regulated or higher (326):
Arln Rpl7a Pea15 Hadhb Sema6d Hbb-b1 Npc2 Csf1r Ndufb11 Hbb-bt Adamts4 Sncg Rhou Slc27a1 Slc24a2 Golga7 Nop10 Rpl6 Cnbp Sirt2 Sumo1 Zdhhc20 Clasp2 Ppp1r14a Septin4
Glul Csrp1 Ptprz1 Tmem47 Ampd3 Map2 Sod1 Ca14 Trappc3 Tmx2 Ap2m1 Ddt Gna12 Slc6a9 Ndrg2 S1pr5 Prdx1 Gsn Evi2a Laptm4a Tbc1d12 Vsnl1 Uqcrh Gstm1 Myrf
Hba-a3 Rab18 Tf Tmsb10 Stxbp3 Gja1 Pcsk1n Lamp2 Ndufs7 G6pd Uap1 Rpl37 Ncald Dnajc15 Ctsb Grn Spcs3 Capza1 Itm2c Vdac3 mt-Cytb Copb2 Gpr37 Serinc1 Aplp1
Eeig2 Tma7 Rpl27 Gstm5 Cd59b Ctnna1 Eml1 Gjb1 Elmod1 Pbx3 Arsb Rbm3 Scg3 Lap3 Tppp Ywhae Bend6 Fn3krp Cldn10 Hmgb1-ps33 Aldh1l1 C1qb Btf3 Fez1 Ctsd
Slc15a2 Pygb Prdx2 Sh3bgrl Mif Mag Ypel5 Ndufb4 Ubl3 Yipf5 Cox19 Gstp1 Klhl7 Ckb Nckap1 Dync1li2 LOC100910973 Map1a Prr5l Hey2 C3 S100a1 Micos13 Fabp7 Suclg2
Hexb LOC100362049 Mylk Rtn3 Pon2 Mt1a Rpl22l1 Nqo1 Tspan12 Slc6a1 Htra1 Clu Ctss Nrsn1 Laptm4b Gfap Cltc Gdi1 G3bp2 Rnaset2 Cfap20dc LOC100912086 Abhd3 Atp6v1f Bhlhe41
Rab1a Mfsd6 Taf13 Itm2b Lgals3 Pkm Hbbl1 Dbndd2 Pfdn6 Tmem176b Rps11 Aldoc Fmnl2 Got1 Gstt3 S1pr1 Chmp2a Rpn1 Gprasp1 Enpp4 B2m Hnrnpk Tubb4a Ctsh Cat
Mmd2 Ttll7 Flot1 Selenop Rasgrp3 Ttyh1 Prnp S100a16 Mapt Gatm Tspan7 Gdap1 Tubb2b Qdpr Isoc1 Ncoa4 Cst3 RT1-A3 Arf4 Eif2s3y Bin1 Agpat4 Gnai1 Eml2 Nucleolin
Adpgk Klk6 Opalin Psap Nebl Lmbrd1 Ptn Hibadh Schip1 C1qa Pik3r1 Plcl1 Lxn Enpp2 Selenof Ddr1 Pls3 Picalm Rida Gsta1 Map7 Fam107a Capns1 Fau Acsbg1
C4a Polr2l Xpnpep1 Epas1 Igfbp2 Pdpn Rpl36a Ftl1 Rhog Taldo1 Itih3 Ppt1 A2m Eno1 Pip4k2a Gprc5b Agt Litaf LOC363306 Stmn4 Stom Prtfdc1 Rnf13 Ermn Aldh3a2
Syp LOC100912222 Rpl13a Srsf5 Omg Pls1 Id4 Rpl27a Cd74 Dpysl2 Smpdl3a Macf1 Esd Arpc4 Cd164 Rbx1 Mlc1 S100a13 Ckmt1 Cfh Tspan2 Hopx Calm2 Sec11c Rnd2
Bnip3 Cox5b Pgk1 Stmn2 Trim2 Rapgef5 Maged1 Coq6 Cfl1 Ptgds Spcs1 Mog Gnai2 Rpl23 Hsd17b12 Me1 Atp1b2 Septin7 Sparcl1 Rnf115 Txnip Fuca1 Atp5pb Chmp5 Cmpk1
Wscd1 Pcp4 Lgmn LOC100912727 Gjb2 Ttyh2 Glud1 Fcer1g Tmt1a Anxa3 Aqp4 Rcn2 Matr3 Rnasek Tppp3 Mgst1 Luzp2 Rpl21 Entpd5 Gng8 Fam171b RT1-Da Dynlt3 Arl6ip5 Rps17
Commd9

Down-regulated or lower (274):
Ugt8, Fdps, Bicd2, Pmp2, Epdr1, Acta1, Vgf, Nid1, Sema3b, Fnta, Slc36a2, Dynll1, Serinc3, Mcpt8l2, Acy1, Sparc, Uqcrq, Mpz, Itgb4, Idh3b, Hmgcr, Cd9, Gnas, Ahsp, Myl1,
LOC683399, Gpm6b, S100a8, Rps26, Myh4, Col3a1, Epb41l2, Eef1a1, Myl12a, Elovl6, Egfl8, Cyp51, Idi1, Rpl5, Itprid2, Glo1, Cdh22, S100a6, Col5a3, Col15a1, Hoxb8, Insig1, Tmem184c, Tmem130, Ldha,
Sostdc1, Cryab, Nefh, Hnrnph1, Itpr3, Tnnt3, Ckm, Arpc1a, Myoc, Rab5if, Svip, Ctns, Maob, mt-Co1, Aldoa, Pdrg1, Bcas1, Hmgcs1, Tpt1, Dhh, Pvalb, Uqcr10, Acly, Msmo1, Fut8,
Cnmd, Cntf, Mboat1, Prg2, Hmgn2, Tpm4, Pmvk, Col1a2, Hagh, mt-Co2, Aif1l, Secisbp2l, Eif3e, Acadsb, Dusp15, Glod4, Prx, Cavin3, mt-Nd3, S100a9, Kcnk1, Mal, Abca8a, Shc4, Gpi,
Col1a1, Mmp14, Capg, Atf4, Clk1, Mgp, Ttn, Col5a2, Emid1, Sypl1, Acss2, Slc25a5, Rpl9, Fa2h, Rpl41, Lama2, Emc3, Uts2, Rasal2, Atp2a1, S100a4, mt-Nd1, Ndrg1, Gpm6a, Dmpk,
Eef1a1l2, Eif1, Plekhb1, Ybx1, Lcn2, Papss1, Snap25, Tpm1, Scn7a, Ivns1abp, Camp, Ratnp-3b, Sptbn1, Col2a1, mt-Nd2, Sap18, Sgk1, Txn1, Mprip, Evi5, Cct4, Mrfap1, Plaat3, Mllt11, Mgll,
Atp5mc3, Cyb5a, Vim, Serpinh1, Timp2, Nes, Crip2, Hnrnpab, Tnni2, Cox7b, Lum, Chchd10, Sfrp5, Bglap, Eno3, Srrm2, Myoz1, Scn1a, Hspa12a, Egr2, Dcn, Cox6c, Ilrun, Akr1b1, Casq1,
Cav1, Mmp15, Cmtm6, Spp1, Art3, Mrap, H19, Cldn19, Btg1, Myl11, Lims2, Plin3, Actn3, Sqle, Atp5f1b, Reck, Mvb12b, Rps2-ps42, Srgn, Metrnl, Kcna2, Hspa8, Ddit4, S100a10, Ahnak,
Nptn, Osbpl5, Mbd2, Fbln2, Rpl18, Mbp, Aacs, Sccpdh, Defa5, Dbi, Tnnc2, Slc12a2, Ehbp1, Ddx39b, LOC366772, Saraf, Myl12b, Col9a3, Caskin2, Dag1, Ctnnal1, Crispld2, Fat1, Gab1, Fth1,
Fxyd6, Chodl, Pa2g4, Oxr1, Pfn1, Capn2, Ddah1, Nsa2, Acat2, Ybx3, Lgals1, Cldn11, Epb41l3, Snca, Cdkn1c, Nsdhl, Atp5mc2, Hipk2, Fgfr3, Col4a1, Pygm, Pmp22, Tuba1c, Lamc1, Slc25a1,
Mybpc2, Pllp, Fasn, Rps28, Plekha4, Vwa1, Atp1b3, Set, Ndrg4, Nefm, Ube2o, Tsc22d3, Col4a2, Hmgb2, Np4, Mlip, Kdelr3, Itga6, Ube2e1, Serpine2, Rps16, Apc2, Tmbim6, Lyz2

Set: acrylamide 6579 rat GSE29004 sample 3110
Study: GSE29004
